CRCGN014_HEPG2_24H:J13
Homo sapiens, Harmonizome dataset Carcinogenome Chemical Perturbation Carcinogenicity Signatures

cyclosporin-a 19.96 um perturbation at 24 h in HEPG2 (Carcinogenome)

Set type: small molecule perturbation
Association: gene-small molecule perturbation associations by differential expression of gene following small molecule perturbation
Measurement: gene expression by L1000 assay

Increased expression (169):
LCN2, TRIB3, CDPF1, HERPUD1, MAP7, NUCB2, CNPY3, GFPT1, ARHGEF2, EGR1, MTHFD2, DNAJB2, DDIT4, INPP1, STX1A, BIRC2, POLD4, EIF4EBP1, CLPX, ACOT9, EGF, NPDC1, GOLT1B, SARS1, TXNRD1,
ADRB2, IL4R, MBNL2, IER3, GRB10, PPP2R5E, FUT1, GPER1, MEST, TRIB1, ATF6, TESK1, TUBB6, H2BC21, IFRD1, GLRX, E2F2, TERF2IP, CYCS, ABL1, DCTN6, RRAGA, RRS1, SLC35B1, ZFP36,
UFM1, ABHD4, TGFB1I1, IL2, RFNG, ZZZ3, PRAF2, TMED10, KAT6A, SH3GLB1, FKBP14, PIGT, PLA2G4A, YME1L1, DYNLT1, PXDC1, TES, EHF, YARS1, MMAB, KDM3A, CDC42BPB, SLC38A12, FOSL1, PDGFA,
ALAS1, SERINC1, CCNA1, SQSTM1, TBC1D22B, AARS1, FEZF2, PIK3CA, DNAJB9, GNAI1, ABCA12, LRP10, ZFP69B, BYSL, DYRK4, AIRIM, TBP, BBOX1, MAP1LC3B, TXNL4B, RASAL2, MYC, LRRC8E, ATF3, CDC42EP1,
MAPK13, BTC, IARS1, KITLG, VAT1, GADD45A, SNX16, GBE1, MAGIX, FOXJ3, MAP7D1, NOL3, SEL1L, ITFG1, MBTPS1, HSPA13, TIGD6, MTCH1, SMURF1, SHB, NPC1, WIPI1, ZNF362, CD2AP, MBTD1,
DFFA, STEEP1, PLA2G4C, RSU1, LTBR, POLR3F, ATP6V1E1, ITGB6, UBR4, TAX1BP1, PRSS8, CYSLTR1, RRP12, CD55, PCMT1, GPR25, CARD9, JOSD1, IL3, ARNT2, TM9SF2, SARAF, CARS1, DSG2, SLC6A9,
TENT4A, TRIM13, NACA2, PSAT1, KCNK3, GARS1, RGCC, ASCC1, HLA-DMB, CLCA4, TAF13, YPEL5, TLR3, GABRR1, LOC128125814, MAP3K11, PEF1, TNFRSF10D, GTF3C3

Decreased expression (220):
RPS4Y1, ZNF586, PLEKHJ1, MYBL2, CCNB1, MELK, CDC20, POLR1A, TOP2A, SUV39H1, POLE2, TCTN1, B4GAT1, CCNA2, CDK1, DDB2, FGFR4, PSRC1, PCNA, RFC2, BIRC5, AURKB, PAFAH1B3, MRPL12, ICAM3,
STMN1, HACD3, AMDHD2, IARS2, CDC25B, GINS2, DCK, PECR, ASF1B, KIF4A, PPIC, THAP11, SLC5A6, RPA3, G3BP1, TK1, HADH, DHFR, HMGA2, PLK1, MIS18A, ISOC1, LAGE3, TRIP13, DDX3Y,
TCERG1, NUDT1, TEDC2, PGAM4, FABP5, FANCI, NUP85, HAT1, CDK4, PLCB3, LBR, AKR7A2, STUB1, DERA, GLOD4, PXMP2, KIF15, CD320, CHAF1A, LRIG1, TM9SF3, POLK, POLD1, CENPM, MCM10,
PARP1, EPB41L2, SLC37A4, TFDP1, HMOX1, PCBD1, LMNB1, CHAF1B, SNRPF, NFKBIA, DNMT1, UBE2S, NNT, MSH6, S100A4, WRAP53, PSMG1, ELAC2, CTSL, ADI1, ALDOC, DLGAP5, TBC1D10C, ACAA1, DTL,
BLM, POP5, FOXM1, CDCA8, RFC4, SNRNP25, PGM1, CENPA, KIF11, PSME1, PRUNE1, MCM5, POLA2, UNG, DAG1, ABCB6, SOAT2, DBF4, NCAPH, KIFC1, COG4, PIK3R4, CDC6, BRCA1, GTPBP3,
TMEM97, NUP37, CCNF, KIF18B, FEN1, OIP5, SS18L2, PLS1, RMI1, SYNE2, PROS1, UBR7, STAMBP, HEATR1, CHEK2, DSCC1, EXOSC9, RACGAP1, CDKN3, RFC5, RAD54L, DTYMK, TRIM52, GINS1, PPP1CC,
LSM7, PSMC3IP, UBE2C, MAP4K4, MAD2L1, ZNF134, MCMBP, MYLK, SPDL1, TWF2, FKBP3, CENPX, BAX, CEP55, TIMELESS, CCDC86, PRPF31, C2CD5, ITGAE, TARBP1, TCTN2, RIOX1, TMPO, CDK2, TLCD3A,
PARN, TESC, THOP1, GMNN, INCENP, HMGB2, HSPA14, PWP1, HMMR, NUP93, ENDOG, YKT6, MYCBP, NCAPG2, HNRNPM, NSMCE4A, CDK6, RNF167, SLC25A10, PSME2, MCM4, KYAT1, ARL6IP1, CNN2, CCNE1,
ANAPC15, ZNF83, AKAP8, CARHSP1, SPAG5, PRC1, ASPM, HYOU1, PCDHB13, DNMT3B, SPPL2A, LSM4, SRSF1, HAUS5, DONSON, ZWINT, SPDEF, CEBPA, TROAP, ERCC6L
